Organism: Mus musculus
Source: Enrichr library RummaGEO DrugPerturbations 2025
Set type: genes differentially expressed after treatment with a drug or compound
Resource: https://rummageo.com/

Up-regulated or higher (29):
- Abtb1 (ankyrin repeat and BTB domain containing 1)
- Avl9 (AVL9 cell migration associated)
- Bend7 (BEN domain containing 7)
- Cdadc1 (cytidine and dCMP deaminase domain containing 1)
- Cirsr (corepressor of RBPJ and splicing regulator)
- Cpeb4 (cytoplasmic polyadenylation element binding protein 4)
- Cul1 (cullin 1)
- Fzd5 (frizzled class receptor 5)
- Gadd45b (growth arrest and DNA-damage-inducible 45 beta)
- Inpp5k (inositol polyphosphate 5-phosphatase K)
- Itgb6 (integrin beta 6)
- Mctp1 (multiple C2 domains, transmembrane 1)
- Mindy1 (MINDY lysine 48 deubiquitinase 1)
- Myo3b (myosin IIIB)
- Nucleolin (nucleolin multifunctional protein)
- Paox (polyamine oxidase (exo-N4-amino))
- Pdpn (podoplanin)
- Plcb4 (phospholipase C, beta 4)
- Psmd11 (proteasome (prosome, macropain) 26S subunit, non-ATPase, 11)
- Ptbp2 (polypyrimidine tract binding protein 2)
- Serinc3 (serine incorporator 3)
- Slc12a2 (solute carrier family 12, member 2)
- Sult1a1 (sulfotransferase family 1A, phenol-preferring, member 1)
- Tmem140 (transmembrane protein 140)
- Tmem37 (transmembrane protein 37)
- Tor3a (torsin family 3, member A)
- Trpm6 (transient receptor potential cation channel, subfamily M, member 6)
- Upf2 (UPF2 regulator of nonsense transcripts homolog (yeast))
- Zfp654 (zinc finger protein 654)

Down-regulated or lower (73):
Abcg1 Actb Adamts1 Atp6v0d2 B3gnt9 B4galt2 Babam1 Camk1 Cand2 Card11 Ccn4 Ccnd3 Cdh13 Cebpb Cpne5 Dact3 Dennd2a Dusp6 Evi5l Fabp1 Fam181b Gfra2 Gja5 Gmpr Hlx
Htr2c Il18 Itgax Kcnk6 KIAA1958 Lrrc14 Ltc4s Mex3d Mfng Mid1ip1 Nalf2 Ndufs7 Nkain1 Nrep Nuak1 Oaz1 Olr1 Pcdha11 Pla2g15 Plac9 Pnpla5 Pofut2 Pparg Rab4a Rtn4rl1
Sdc3 Shisa2 Slc12a5 Slc25a1 Slc27a3 Slc9a2 Sox17 Spns2 St8sia2 Strn4 Tcf15 Tcf21 Tcf7l2 Tecr Thbs3 Tlr5 Tmem221 Tmem233 Tmem254 Trh Unc119 Vstm2a Zfp219

Gene list: GSE199606 3 V 7 RICIN MOUSE
Study: GSE199606
